# Septic Non Critically-Ill Patients GSE133822 1

Organism: Homo sapiens
Source: Enrichr library RNAseq Automatic GEO Signatures Human
Set type: genes differentially expressed between conditions of a GEO RNA-seq study

Up-regulated or higher (250):
ELL2, DUSP8, TUBB2A, SLC35E4, ADRA2B, SHB, GTPBP1, PTS, ARIH1, SPDYA, AVPI1, DUSP4, BHLHE40, C17orf107, NXT1, DNAJB9, NAF1, FAM133B, RP13-15M17.1, ID1, CTH, SLC25A33, LDHA, DDX39A, DDN,
MELTF, HMGCS1, ATG2A, DNAJC25, ZFAND2A, GADD45B, GMNN, OXCT2P1, EIF2AK3, PLK2, EIF4A3, SACK1D, ZNF165, ARID5A, SLC7A5P1, RBM7, CDK16, SESN2, NRARP, CMC2, ETV3, OTULIN, SIK1, DNAJB11, COL1A1,
QRSL1P3, RNF168, RP11-288K12.1, GABARAPL1, TP53BP2, POLR1F, GZF1, SNAPC1, CENPU, ACHE, ULBP2, SLC5A6, ZNF331, NFKBIB, FOSL1, SLC7A11, RP1-319M7.2, ETF1P2, RPS2P44, SMG1P2, CCNH, GEM, BRMS1L, NDEL1, AMZ2P1,
NOCT, UQCC6, ETF1, GADD45A, BTG3, NPM1P26, OSER1, HERPUD1, NAP1L4P1, CYCS, EMD, SMAD7, PGCKA1, ATF4, SMURF1, RP13-582O9.6, ATG12P2, TMEM119, CTNNB1, LDLR, NUDT15, HIC2, CKS2, RP11-170L3.4, ADNP2,
CENPN, MAPK6, PIGA, RASD2, SPAG5, RASD1, JMJD6, ZC3H12A, RNF39, KIF18A, DNAJB5, TFRC, LIF, NR4A3, ERRFI1, UPP1, MYH10, NRIP3, TENT4B, KBTBD8, IDI1, RP11-665C16.1, RP11-309L24.4, IL10, TTC39A,
TP53INP2, TUBB4B, TIMM17A, SPATA31G1, RGS16, CREM, SLC3A2, SH2D6, KLHL15, RGS17P1, RND1, IFRD1, TSC22D2, HES1, FZD7, STARD4, PRMT9, ERMN, PRDX3P1, QPCTL, EZR, FILIP1L, SLC1A4, INSIG1, JMY,
CLK1, CHMP4BP1, IBA57, COQ10B, TTC19, SNAI1, RP11-44D5.1, SEMA3F, SFPQ, SLCO4A1, OSM, HEY1, AC002400.1, ARL5B, STRAP, TAMALIN, SPTY2D1, S100A2, HSPA5, SLC2A3, TBC1D7, FTH1P4, MAFF, SRSF3, CWC25,
ATP13A3, NEU4, TNFRSF12A, TAF13, RNF152, HSPE1P26, TGIF1, UBE2S, SDE2, AKAP8, LYPD3, RSRC2, ELOC, CHAC1, CFAP45, KPNA2, SPRY1, YRDC, DDIT3, PHLDA1, PI4K2A, CYCSP52, DNAJB6, CNTD1, BRDT,
GADD45G, HSPA2, PPP1R3B, SYAP1, ATP6V1C2, SERTAD1, MED26, ZBTB43, HSPA9, SAP30BP, USP36, ZBTB1, EZH2, AREG, CYP51A1, RGPD6, FAM177A1, CCDC85C, GRPEL1, SLC9A8, DUSP10, TMEM92, FBN1, RABGEF1, PNO1,
MAFK, ZBTB21, SUPV3L1, TRAF4, TXNDC11, TNFSF9, AC005077.8, SLC19A2, VASN, DUSP5, MAPK8IP1, TIPARP, JOSD1, MARK2P8, MTND6P18, UAP1, CIMIP2A, VPS37B, TMEM52B, SELENOK, SLC7A5, FAM222A, GCNT7, KLK10, RBM39

Down-regulated or lower (250):
AAAS, ABHD10, AGGF1, ALKBH4, ANAPC7, APEH, ARHGAP25, ASB7, AVPR2, B3GALT4, BBS10, BLOC1S5, BOLA1, BORCS6, BRD8, C10orf88, C11orf68, C14orf119, C2orf68, C6orf47, CARD8, CASP10, CASP2, CCDC142, CCDC61,
CCDC71, CD79B, CDPF1, CEPT1, CLK2, CMTR2, COG2, COG4, COG8, CREB1, CREBL2, CRLF3, CZIB, DAXX, DBP, DCAF7, DCK, DEXI, DHX16, DNAJC16, DUSP7, EIF4ENIF1, ERAP1, ERCC4, FAM114A2,
FAM219B, FAM78A, FANCE, FBH1, FCF1P2, GDPD3, GEMIN5, GEMIN6, GIMAP1, GIMAP1-GIMAP5, GIMAP2, GIMAP4, GIMAP6, GIMAP7, GIMAP8, GPANK1, GTF2E1, GTF2H1, HDHD2, HERC2P2, HEXD, HMG20A, HOMEZ, HSD17B1, ICAM2,
IKBKB, IKBKE, IL16, INCA1, ING4, INPP5B, INTS5, IPO9, IRF2, KAT14, KBTBD7, KIAA0040, LCN10, LMAN2L, LYPLAL1, MAP3K7, MAT2B, MAVS, MAX, MED11, MED22, METTL13, MKKS, MOB3C, MON1A,
MRM1, MRPL35, MRPS14, MTHFSD, MTNAP1, MUS81, NDUFAF1, NECAP2, NEK9, NEURL4, NHLRC2, NIF3L1, NME6, NMT1, NSL1, NUP43, NUP50, OAS2, OGFOD2, OGG1, P2RX5, P3H1, PAQR8, PARP10, PARS2,
PDCD6, PEX11B, PGBD2, PHF23, PHF6, PHOX2A, PIGM, PIK3R4, PIP4K2B, PLEKHA8P1, POLA2, PRPH2, PRR34, PRUNE1, PURA, PYCR2, PYM1, RAD52, RANBP10, RBM4B, RBM6, RDH11, RGS14, RIGI, RIMBP3,
RIMOC1, RIOX2, RIPOR2, RNASEL, RP11-111K18.1, RPP25L, RPUSD3, RSBN1L, RTP4, RXFP4, SAMD14, SAP30L, SDAD1, SDHAF1, SEC23IP, SH2B1, SH2D3C, SLC25A1P5, SLC30A6, SLC46A3, SLF2, SMG8, SMUG1, SNAPC3, SNUPN,
SNX20, SPOP, STK38, SUPT20H, TAOK2, TCEANC2, TCHP, THAP11, THAP3, TIA1, TIGD7, TIPE2, TMEM101, TMEM140, TMEM229B, TMEM250, TMEM60, TMEM79, TRAF3IP3, TRIM21, TRIM27, TRIM4, TRIM5, TRIM69, TRMT1L,
TTC1, TTC4, TTC5, TTC9C, TXLNA, TXNIP, UBL4A, UNC45A, UTP14C, VIPAS39, VPS33A, VPS72, WDR6, ZDHHC16, ZFP3, ZKSCAN3, ZKSCAN4, ZMYM3, ZNF133, ZNF174, ZNF175, ZNF189, ZNF2, ZNF217, ZNF223,
ZNF230, ZNF234, ZNF322, ZNF343, ZNF397, ZNF41, ZNF449, ZNF45, ZNF512, ZNF559, ZNF561, ZNF583, ZNF613, ZNF623, ZNF641, ZNF658, ZNF671, ZNF691, ZNF740, ZNF772, ZNF780A, ZNF816, ZSCAN29, ZSWIM3, ZW10

Study: GSE133822
